Fluvoxamine (maleate)_SW 900
Homo sapiens, Harmonizome dataset Tahoe Therapeutics Tahoe 100M Perturbation Atlas

Fluvoxamine (maleate) perturbation in SW 900 cell line (Tahoe Therapeutics)

Set type: drug perturbation
Association: gene-drug perturbation associations by differential expression of gene following drug perturbation
Measurement: gene expression by RNA-seq

Increased expression (100):
- FTH1 (ferritin heavy chain 1)
- SFTPA2 (surfactant protein A2)
- NR3C1 (nuclear receptor subfamily 3 group C member 1)
- HSP90AA1 (heat shock protein 90 alpha family class A member 1)
- ATP2B1 (ATPase plasma membrane Ca2+ transporting 1)
- AKAP12 (A-kinase anchoring protein 12)
- HIVEP2 (HIVEP zinc finger 2)
- VEGFA (vascular endothelial growth factor A)
- HSP90AB1 (heat shock protein 90 alpha family class B member 1)
- PRRC2C (proline rich coiled-coil 2C)
- B2M (beta-2-microglobulin)
- ELL2 (elongation factor for RNA polymerase II 2)
- STC2 (stanniocalcin 2)
- CRIM1 (cysteine rich transmembrane BMP regulator 1)
- PLIN2 (perilipin 2)
- PLOD2 (procollagen-lysine,2-oxoglutarate 5-dioxygenase 2)
- NPM1 (nucleophosmin 1)
- CD55 (CD55 molecule (Cromer blood group))
- TPM3 (tropomyosin 3)
- RNF145 (ring finger protein 145)
- HILPDA (hypoxia inducible lipid droplet associated)
- SRRM2 (serine/arginine repetitive matrix 2)
- APLP2 (amyloid beta precursor like protein 2)
- CHD1 (chromodomain helicase DNA binding protein 1)
- LTBP1 (latent transforming growth factor beta binding protein 1)
- PCBP2 (poly(rC) binding protein 2)
- ERRFI1 (ERBB receptor feedback inhibitor 1)
- RACK1 (receptor for activated C kinase 1)
- TBC1D8 (TBC1 domain family member 8)
- TXNIP (thioredoxin interacting protein)
- FAM13A (family with sequence similarity 13 member A)
- MBNL1 (muscleblind like splicing regulator 1)
- PPP1R15A (protein phosphatase 1 regulatory subunit 15A)
- NTN4 (netrin 4)
- FAT1 (FAT atypical cadherin 1)
- PITPNC1 (phosphatidylinositol transfer protein cytoplasmic 1)
- RB1CC1 (RB1 inducible coiled-coil 1)
- TXNRD1 (thioredoxin reductase 1)
- SVIL (supervillin)
- SPTBN1 (spectrin beta, non-erythrocytic 1)
- PDLIM5 (PDZ and LIM domain 5)
- IRS2 (insulin receptor substrate 2)
- DOCK5 (dedicator of cytokinesis 5)
- TIPARP (TCDD inducible poly(ADP-ribose) polymerase)
- TOP1 (DNA topoisomerase I)
- FTL (ferritin light chain)
- TCIM (transcriptional and immune response regulator)
- MMAB (metabolism of cobalamin associated B)
- LAMC1 (laminin subunit gamma 1)
- UBA6 (ubiquitin like modifier activating enzyme 6)
- MAPKAPK2 (MAPK activated protein kinase 2)
- ERBIN (erbb2 interacting protein)
- EIF5 (eukaryotic translation initiation factor 5)
- DHX15 (DEAH-box helicase 15)
- BASP1 (brain abundant membrane attached signal protein 1)
- FLNA (filamin A)
- ZFP36L1 (ZFP36 like 1 zinc finger CCCH-type)
- EEF2 (eukaryotic translation elongation factor 2)
- ESYT2 (extended synaptotagmin 2)
- RPS12 (ribosomal protein S12)
- RICTOR (RPTOR independent companion of MTOR complex 2)
- USP9X (ubiquitin specific peptidase 9 X-linked)
- HNRNPH3 (heterogeneous nuclear ribonucleoprotein H3)
- MYH9 (myosin heavy chain 9)
- YBX3 (Y-box binding protein 3)
- AREG (amphiregulin)
- MAP3K4 (mitogen-activated protein kinase kinase kinase 4)
- DPY19L1 (dpy-19 like C-mannosyltransferase 1)
- CSNK1A1 (casein kinase 1 alpha 1)
- NR4A2 (nuclear receptor subfamily 4 group A member 2)
- LOC102724023 (glutamine amidotransferase class 1 domain containing 3B)
- NFE2L1 (NFE2 like bZIP transcription factor 1)
- GOLGA4 (golgin A4)
- FOSL1 (FOS like 1, AP-1 transcription factor subunit)
- EIF5B (eukaryotic translation initiation factor 5B)
- COPA (coat protein complex I subunit alpha)
- KTN1 (kinectin 1)
- TMEM156 (transmembrane protein 156)
- MYO1B (myosin IB)
- ENO2 (enolase 2)
- DUSP5 (dual specificity phosphatase 5)
- CCNL1 (cyclin L1)
- HSPA8 (heat shock protein family A (Hsp70) member 8)
- ZRANB1 (zinc finger RANBP2-type containing 1)
- GPBP1 (GC-rich promoter binding protein 1)
- AKAP13 (A-kinase anchoring protein 13)
- ABL2 (ABL proto-oncogene 2, non-receptor tyrosine kinase)
- FNDC3A (fibronectin type III domain containing 3A)
- FMNL2 (formin like 2)
- ATP2B4 (ATPase plasma membrane Ca2+ transporting 4)
- SUPT5H (SPT5 homolog, DSIF elongation factor subunit)
- SRRM1 (serine and arginine repetitive matrix 1)
- CPEB2 (cytoplasmic polyadenylation element binding protein 2)
- PALM2AKAP2 (PALM2 and AKAP2 fusion)
- CTBP2 (C-terminal binding protein 2)
- WAC (WW domain containing adaptor with coiled-coil)
- CD109 (CD109 molecule)
- EIF4G1 (eukaryotic translation initiation factor 4 gamma 1)
- CDH11 (cadherin 11)
- ARIH1 (ariadne RBR E3 ubiquitin protein ligase 1)

Decreased expression (100):
GAPDH, PTGS2, NRG1, FN1, HMGA2, SQSTM1, HSPA5, CYP1B1, HLA-B, GBE1, TAS2R14, ITGA1, MBD5, AEBP2, VCL, ITGA2, TPT1, GLIS3, ACTG1, POLR2A, IER3, GNAS, S100A6, HNRNPA2B1, TRIO,
SCD, SYT1, DNAH5, EFNA5, FAM20C, LRRC23, HSP90B1, TMEM263, LOC112694756, AP3B1, RPL38, NCOA7, RAI14, TBC1D22A, RPS24, ZBTB20, AGAP1, APBB2, ETV6, SOX5, TNS3, DPYD, S100A10, HDLBP, TENM4,
TGFA, ARF1, CXCL8, CANX, SLC25A37, SEC31A, ARID4B, MAML2, P4HA2, TMEM165, TMSB10, APOLD1, LRMDA, KDM5B, RPS29, BPTF, P4HB, PDE4D, PRH1, TRPS1, CTSD, PRELID2, RPS11, HPCAL1, UGDH,
ZC3HAV1, PKM, CALU, RPS20, ARL6IP1, KCNMA1, SOD2, SMIM14, NAMPT, ARHGAP35, PTPRD, PLCB1, DDX5, RBMS3, TTC28, SPDYA, SMURF2, XAF1, SMYD3, ETV1, MCTP2, BABAM2, MAP4, ZCCHC7, TFPI2
